A-Vietnam-1203_CIP048_RG4-2004(H5N1)NS1trunc_7Hour_None_GSE43204
Homo sapiens, Harmonizome dataset GEO Signatures of Differentially Expressed Genes for Viral Infections

Study: GSE43204
Link: http://www.ncbi.nlm.nih.gov/geo/query/acc.cgi?acc=GSE43204
Set type: virus perturbation
Association: gene-virus associations by differential expression of gene following viral infection
Measurement: gene expression by microarray

Increased expression (300):
HRK, JAK3, CARD18, ZNF616, GLCCI1, GPR85, SRSF7, BATF2, NYAP2, SLC4A9, TMEM35A, POLR2J4, KMO, FAM194C, GCNA, ZNF669, LY6H, TMOD4, SERPINB13, DNAL1, TIMM50, POLR2D, TPT1, GRAMD2A, MYO7B,
BPGM, SLFN12, TRIM73, TEKTIP1, LINC00588, IDO1, CERK, ZNF101, ISG15, ACSM5, MTUS2, UNC79, TNF, PKLR, PPM1H, CFP, GCSAM, CDH4, SEPTIN2, NRXN1, MIR31HG, PLAC4, IGKC, MYLK2, SH2D4A,
TCP10L, GOLGA6L6, RBPJ, KRTAP9-9, PIWIL1, GTF2H5, MAGOHB, HMGN3, TMEM170A, IGF1, HERC5, CCDC90B, EIF5, SLC16A8, IFIT1, RGS16, SLC8A2, CXCL10, CXCL11, SGCD, RLIM, RIPK2, RHD, NMBR, RS1,
ZNF449, DGKI, UNC5C, RBMXL2, ENTREP3, RSPH6A, GAFA1, SOHLH1, WARS2, TPSAB1, SIDT1, DUSP16, ATOH1, XAF1, ZNF790, MTFMT, KRT2, SLC5A8, DLG2, ATE1, TCIM, ADARB2, CD83, NOD1, MTRES1,
TMPRSS11D, UBE2W, AQP4, DEPDC5, PIH2, LINC00477, GOLGA8A, GTF2H1, ZC3H11A, SHOX2, AVIL, ZNF274, CCDC43, ZNF37A, ZFP42, LYPD2, AGBL5, TRAK2, OR4C46, TRA2A, CD22, FAM13B, FBXW7, AMZ2P1, PRKCB,
SH3RF1, DPP6, IFIT2, FLJ00290, TNNI2, PTPN21, DUSP1, OR8J1, CDH9, EMILIN2, EGR2, LEP, PFKFB2, AOPEP, LOC145837, VWA5A, RAPGEF4, SNAI1, HECW1, EFCAB11, ARMC7, WBP2NL, C21orf91, COL2A1, CDC42EP3,
SPATA19, LOC100129894, LASP1NB, LORICRIN, CCDC148-AS1, SASH1, CYBB, TSPAN18, TXLNG, FAM120AOS, KCNJ3, PODNL1, GABPB1-AS1, F2RL2, LOC100129775, ZC3HAV1, ARPC4-TTLL3, KCNJ5, TRPA1, IQCE, FCAR, RBM33, TCAP, TNFAIP8, USHBP1,
PHYHD1, BCOR, LALBA, UTP23, LOC401127, TECTA, POU3F1, NTN5, ANKFN1, GBP4, SPCS3, SWI5, TSEN54, FLJ33534, NUCKS1, LOC253842, TDG, RYBP, ZNF251, OR8G1, DNAJC4, CALHM5, SCG5, CCDC26, PIK3R3,
XIRP2, TMEM184C, DNAH12, TEKT4, GAFA3, VMA21, DKFZP434C153, NXT1, GARIN4, MAGEA11, PRNT, ANKS1B, KRTAP12-2, OSBPL3, B4GALNT4, PTEN, CCDC174, SLMAP, TNFRSF18, ZNF14, LCP2, DEFB103B, MFNG, DAZ2, MRGPRX1,
BMP7, LOC100507217, LOC100506548, FYB1, ZNF876P, MSTN, ATP10A, LRRTM3, FERMT3, SERTAD4BP, WASHC3, MX2, RIT1, MRPS17, UBE2N, ARAP2, NOL8, SLC7A3, TP73, EIF2AK2, ZNF365, GRAP2, GOLGA8F, HDAC10, MASP1,
UPK2, AQP9, CPT1B, PRLHR, GATA4, GOLGA6A, CMTM1, SH3YL1, ARL5B, MYOZ3, FAM131B, LOC645427, DIPK2B, KRABD5, IRX5, MIS12, GDF10, PPP2R5E, ZNF92, SLC47A2, DGKD, PEAR1, RHOBTB1, ZNF708, KANK1,
PRO2949, MRPS33, RBAK, TDP2, EDN1, IFNA6, BTG2, CXCL9, HYPK, STYXL2, CHD7, NEK6, CD79B, OR1L3, TPRX1, PLA1A, HINT3, TRANK1, RHOXF2, NMRK1, PPP1R2, IFIH1, DIRAS1, AMZ2, ABHD12

Decreased expression (300):
SUSD6 LYRM2 SMYD3 PCDHB9 ZNF589 PRB1 EBPL SPDYE2 TAC1 LOC283701 CCDC9B ATP9A FSTL3 ARHGAP24 CARMIL1 BTBD9 TXNL1 PFKM NELL2 CRIPAK RAB11FIP4 QPCT ZNF248 MTMR10 AGPS
CEP68 GCN1 LRRN4 RTL6 LNPK ESRP2 STN1 POU2F1 TMEM163 DTHD1 AMY2B CD44 CYP2A7P1 POTED CARD10 GDA PDCD7 LOC100509780 DOLPP1 XCL1 NNT COG6 ZC3H10 ANKRD34A LRRC15
HHIP-AS1 CERNA1 LOC100506504 PCM1 PKHD1 MTAP NHLRC2 C22orf39 IL2RA TGFB3 LOC100288675 GLOD5 ST8SIA4 KCNN2 TAGLN CHST1 GUCY1A2 OSBPL7 ZNF354B ZRANB2 ACP3 DIAPH2 RSU1 VPS52 FANK1
LINC02880 HABP2 GPC4 ZNF740 CDC25C SLC66A1 ZDHHC15 RGS1 TRIM59 THRB KCTD8 TMPRSS11B FANCI SLC26A8 SLC26A6 RASA3 SACS SLC1A2 PHF8 EXOC8 CD247 LOC100130691 B3GNT4 MMUT SELENOS
IMMT TOR1AIP2 ACTR1A SNX29 PRMT2IP COL13A1 NRG3 KCNK6 HILPDA CLTC DOCK11 PARP1 DENND3 ASZ1 KBTBD12 SLC38A4 USP46-DT DENND2C ATP6V0E2-AS1 AKAP11 DISC1 SLC24A1 TRIM45 LCOR HNRNPUL2
HOXB4 ERBB4 DSP C5orf34 PCSK9 CEMP1 GOPC SPHK1 PSEN2 MYH10 PTAR1 FLNC CFTR MMP1 HLA-DOA MELTF ARMH3 SEC63 FLJ25758 YLPM1 PPP1R2C PNMA6A METTL3 TGOLN2 MTMR14
ZNF718 DPF1 LOC100147773 ADRA1B OSGEPL1 POP1 DHRS1 TUBB4B ERF CYP2R1 C11orf65 DDX46 EPB41L4A ZNF549 LINC02693 DOCK9-DT POMT1 EIF2B1 C4orf36 SMC4 SEPTIN6 MINDY1 SEMA3F DNAJC3-DT LOC100631377
FERMT1 CCDC159 IFNG ZFYVE26 MGC27345 NUP210 ABCC4 FLVCR1-DT LINC00597 NCOR2 ARV1 ZFTRAF1 LOC100506469 CGNL1 RADX CES1P1 PP12708 TAS2R43 XKR6 IL27RA ZNF419 DHRS4L1 LINC00113 DPYSL3 CLDN16
NEAT1 FLJ38668 SLC26A7 GARS1 GATD1 RIBC1 TRMT2A LAT2 ZNF343 LGALS16 PRO2958 CHAF1A KCNJ2-AS1 PIGV GTF2H2B SECISBP2 WNT9A ABCA12 PDE11A CAVIN1 SLC19A3 LAMB3 CLDN12 SENP5 NAPEPLD
CCN4 KIAA2013 NR1H4 CLK3 SUV39H2 RASA4 DPY19L2P3 MTX3 ARHGEF12 LOC100506317 MGMT KRAS TMEM209 EXOC1 NPY2R PIK3C2B HOXA4 PCDHA9 CIITA C12orf76 SERPINB12 HEATR3 IL4I1 UGGT2 COLEC10
THOC2 HOGA1 ADH5 IVL STIL LOC100287590 POLH RHPN1-AS1 LOC100507663 ARHGAP28 TMEM33 ZNF529 PGM3 CENPF CD48 MNS1 ANO1 ENPEP BET1L DOP1B URB1 RPP30 TEX28 GUCY2C KCTD12
PIK3R4 TUSC3 MILR1 DPYSL2 SPRYD4 ZC2HC1C GAGE7 ABCG4 ASH1L-AS1 CACNG8 KCTD19 PTGES SYT4 MAP3K6 CCIN EEA1 RUBCN CYB5R5 NDUFA10 PTK6 HACL1 ARID3A BDKRB1 FUT9 TSPAN5
